Organism: Homo sapiens
Source: Harmonizome dataset Carcinogenome Chemical Perturbation Carcinogenicity Signatures
Set type: small molecule perturbation
Association: gene-small molecule perturbation associations by differential expression of gene following small molecule perturbation
Measurement: gene expression by L1000 assay

Increased expression (2):
LAGE3, GAPDH

Decreased expression (7):
- INPP1 (inositol polyphosphate-1-phosphatase)
- CEBPZ (CCAAT enhancer binding protein zeta)
- VAT1 (vesicle amine transport 1)
- MT1X (metallothionein 1X)
- AKR7A2 (aldo-keto reductase family 7 member A2)
- AKR7A3 (aldo-keto reductase family 7 member A3)
- RHOB (ras homolog family member B)

Gene list: CRCGN015_HEPG2_48H:K21
kynurenic-acid 11.51 um perturbation at 48 h in HEPG2 (Carcinogenome)
